Gene list: CPC004 VCAP 24H-dioxybenzone-10.0
Species: Homo sapiens
Database: Enrichr library LINCS L1000 Chem Pert
Set type: genes differentially expressed after treatment with a drug or compound
Resource: https://clue.io/

Up-regulated or higher (3):
ALOX5AP, ATP2B1, TALDO1

Down-regulated or lower (7):
- CEP97 (centrosomal protein 97)
- CCDC144A (coiled-coil domain containing 144A)
- NEUROG3 (neurogenin 3)
- PLS1 (plastin 1)
- AGRN (agrin)
- ME2 (malic enzyme 2)
- MAPK9 (mitogen-activated protein kinase 9)
